# Mouse hippocampus 4 months vs 14 months GSE48911 aging:388

Organism: Mus musculus
Source: Enrichr library Aging Perturbations from GEO
Set type: genes differentially expressed between older and younger samples
Resource: http://www.ncbi.nlm.nih.gov/geo/

Up-regulated or higher (464):
2900097C17RIK, Abhd12, Abhd3, Aco2, Actr2, Actr3, ADSS, Aff4, Ahcyl1, Akr1a1, Aldoa, Amd1, Amfr, Ank, Ankrd46, Anxa5, Ap2m1, Ap2s1, Aplp2, Apod, Arf5, Arhgdia, Arl1, Arl6ip1, Arl6ip5,
Armcx3, Arpc1a, Arpc3, Arpc4, Astn1, Atp1a3, Atp1b3, Atp2b1, Atp5f1a, Atp5f1e, Atp5me, Atp5mf, Atp5mj, Atp5mk, Atp5pd, Atp5pf, Atp5po, Atp6ap1, Atp6ap2, Atp6v1f, B2m, Banf1, Bbln, BC094435, Bex2,
Bhlhe22, Bhlhe40, Bnip3l, Bpnt1, Bsg, Bzw1, C1ql3, C4b, Ca2, Hpca, Cacybp, Cadps, Calm3, Camk2b, Canx, Capza2, Capzb, Cct2, Cd81, Cd9, Cdc42, Cdh11, Cfl1, Chchd10, Chn1,
Chst1, Chtop, Cldn11, Clic6, Clstn1, Clstn2, Clu, Cnbp, Cnih1, Cnn3, Cnr1, Coa3, Cops9, Cox8a, Coxfa4, Cpeb4, Cracdl, Csde1, Csnk2b, Cspg5, Csrp1, Ctsb, Ctsd, Ctsz, Dad1,
Dbi, Dbn1, Dbp, Ddx5, Degs1, Dkk3, Dpysl2, Drap1, Dync1li1, Dync1li2, Dynll1, Dynlt3, Echs1, Ecrg4, Eef1b2, Eid1, Eif1, Eif2s3x, Eif3c, Eif4a1, Eif5a, Elob, Emc3, Eno2, Enpp2,
Epas1, Ermn, Fabp5, Fau, Fh1, Fibcd1, Folr1, Ftl1, Ftl2-ps, Fxyd1, Gabarap, Gabarapl1, Gabarapl2, Gabrb3, Gad1, Gas5, Gatm, Gdi2, Get3, Gfap, Ghitm, Gja1, Gjb6, Glrb, Glud1,
Glul, Gm10221, Gm10268, Gm10269, Gm11847, Gm14419, GM19420, GM19550, Gm19579, GM20253, Gm2223, Gm2710, Gm3150, Gm3579, Gm5526, Gm5643, Gm5805, Gm6402, Gnb2, Gng2, Gng3, Got1, Gpi1, Gpr37, Gpx4,
Grina, Gstm5, Gucy1b1, H1f0, H2bc13, H2bc4, H3f3a, H3f5, Hbb-b1, Hexb, Higd2a, Hint1, Hmgb1, Hmgn2-ps1, Hnrnpa3, Hnrnph2, Hnrnpk, Hnrnpu, Hsbp1, Hsp90ab1, Hsp90b1, Hspa5, Hspd1, Hsph1, Icam5,
Ifi27, Igf2, Igfbp2, Igip, Iqschfp, Itgb8, Itm2c, Itpr1, Jun, Kcnab1, Kcnab2, Kcnj13, Kcnk1, Kctd12, Kl, Klc1, Klhl2, Lamp1, Laptm4a, Laptm4b, Lin7c, LOC100044627, LOC100048552, Lrrc4b, Lrrc58,
Lynx1, Lzts3, Mal2, Map1lc3a, Map2, Map7d1, Mast3, Mat2b, Mdh1, Mgp, Mid1ip1, Mlc1, Mlf2, Mmd, Mobp, Mpc1, Mrfap1, Mrpl12, Mrps33, Mrps34, Mt1, Mt2, Mt3, Mtch1, Myl6,
Naa38, Naca, Nars1, Ndfip1, Ndrg1, Ndufa1, Ndufa2, Ndufa3, Ndufa5, Ndufa6, Ndufa7, Ndufa8, Ndufb10, Ndufb3, Ndufb4c, Ndufb5, Ndufb6, Ndufb9, Ndufc1, Ndufc2, Ndufs3, Ndufs5, Ndufv2, Nedd4, Nedd8,
Nefm, Neurod6, Nfe2l1, Nnat, Nop10, Npm1, Nptx1, Nr3c2, Nudc, Oat, Oaz1-ps, Pcbp1, Pcdh20, Pcp4, Pdap1, Pdha1, Pdia3, Pfdn5, Pfn1, Pgam1, Pgrmc1, Phyhip, Plekhb1, Pls3, Pltp,
Polr2k, Polr2l, Polr2m, Ppp1ca, Ppp1cb, Ppp3ca, Ppp3cb, Ppp3r1, Prdx1, Prdx5, Prepl, Prkaca, Prkar1a, Prpf8, Prxl2b, Psd, Psip1, Psmb4, Psmb7, Ptgds, Ptges3, Qdpr, R3hdm4, Rab11a, Rab18,
Rab7, Rabac1, Rac1, Rad21, Ran, Rapgef2, Rasgrp1, Rbp1, Reep5, Rfk, Rheb, Rhoa, Rhob, Cck, Rnaset2a, Rnf14, Rpl11, Rpl12, Rpl13, Rpl14-ps1, Rpl15, Rpl17-ps10, Rpl18, Rpl18a, Rpl22,
Rpl22l1, Rpl24, Rpl27, Rpl32, Rpl34, Rpl35, Rpl36, Rpl36a, Rpl36al, Rpl6, Rpl7, Rpl7a, Rpl8, Rplp0, Rplp1, Rplp2, Rps11, Rps12, Rps13, Rps15a, Rps17, Rps18-ps6, Rps21, Rps23, Rps24, Rps25,
Rps27l, Rps27rt, Rps7, Rps8, Rps9, Rraga, Rrp1, Rtl8c, Sap18b, Scd2, Scg5, Scoc, Selenok, Selenom, Selenot, Selenow, Senp3, Septin4, Serinc1, Sgk1, Sh3bgrl, Skp1, Slc12a2, Slc13a4, Slc22a17,
Slc25a5, Slc30a9, Slc4a10, Slc4a2, Slc6a20a, Slco1c1, Smap2, Smim14, Snn, Snrpd2, Snrpe, Snx17, Socs5, Sostdc1, Sp3, Spop, Srp54a, Ssr3, Stmn3, Sult4a1, Sumo1, Swi5, Syp, Tanc1, Tcp1,
Timm13, Timm23, Timm8b, Tle5, Tmbim6, Tmco1, Tmed2, Tmem147, Tmx2, Tomm6, Tpi1, Tppp, Trf, Trim37, Tspyl1, Ttr, Tubb2a-ps2, Tubb2b, Tusc3, Ube2d3, Ube2e1, Uqcr11, Uqcrfs1, Uqcrh, Usp33,
Vamp2, Vdac2, Vim, Vps35, Vsnl1, Vtn, Wasf1, Wdr1, Wdr82, Wipf3, Ywhaq, Ywhaz, Zic1

Down-regulated or lower (136):
Rps3a1, Atp6v1a, Hpcal4, Cmip, Tma7, Slc30a3, Actg1, Penk, Rimbp2, Nell2, Ncdn, Morf4l1-ps1, Cpe, Smim13, Nrgn, Gm4076, Snap25, Tmem59l, Pfn2, Rpl23, Atp5mc3, Gm6788, Nptn, Rpl9, AY036118,
Tmem130, Rpl31-ps12, Rpl39-ps1, Arglu1, Syn1, Pabpn1, Eef1a1, Stxbp1, Tpt1, LOC100503721, Atp1b1, 9630010G10Rik, Celf4, Tubb5, Rps28, Atp5f1b, Gapdh, Ctxn1, Septin5, Cst3, Camk2a, Fam81a, Gpm6a, Ndn, Basp1,
GM3601, Ndufa13, Chchd2, Ddn, Ywhae, Slc1a2, Mef2c, Rpl13a, Meg3, Gdi1, Malat1, Sparcl1, Stx1a, GM19558, Camk2n1, Eef1a2, Srrm2, Ero1a, Rps29, Ina, Snhg11, Ywhab, Jund, Rpl38, Pkm,
Caly, Aldoc, Ndrg4, Gm13430, Ppia, Cox6a1, Pebp1, Ptma, Itm2b, Ckb, Rps6-ps4, Gap43, Rps14, Rtn1, Dtx3, Jph4, Wbp2, Ppp2r1a, Fbxl16, Eif4a2, Gda, Arpp21, Plp1, Rpl26, Mir124a-1hg,
Plcxd2, Gsk3a, Tmsb4x, Cyp46a1, Nsmf, Miat, Tubb2a, Trank1, Ubb-ps, Uba52, Rbfox3, Camk2n2, Slc12a5, Pnma8b, Rap1gap2, Nrn1, Rpl3, Actb, Gm8225, Hpcal1, Rps2, Gm10293, Slc25a3, Fth1, Enc1,
Tuba1b, Cadm1, Ly6h, Calm2, Prkcb, Klf9, Bex1, Ccn3, Prnp, Aplp1, Atp6v0c

Study: GSE48911
